Organism: Homo sapiens
Source: Harmonizome dataset CMAP Signatures of Differentially Expressed Genes for Small Molecules
Set type: small molecule perturbation
Association: gene-small molecule associations by differential expression of gene following small molecule perturbation
Measurement: gene expression by microarray

Increased expression (99):
- EVA1B (eva-1 homolog B)
- LIG1 (DNA ligase 1)
- EPHB3 (EPH receptor B3)
- PRRC2A (proline rich coiled-coil 2A)
- MYL4 (myosin light chain 4)
- SCN1B (sodium voltage-gated channel beta subunit 1)
- MXD4 (MAX dimerization protein 4)
- APOL2 (apolipoprotein L2)
- ZFHX3 (zinc finger homeobox 3)
- IFT140 (intraflagellar transport 140)
- SOX13 (SRY-box transcription factor 13)
- MAP2K5 (mitogen-activated protein kinase kinase 5)
- IL4R (interleukin 4 receptor)
- RBKS (ribokinase)
- ANKZF1 (ankyrin repeat and zinc finger peptidyl tRNA hydrolase 1)
- ITPKB (inositol-trisphosphate 3-kinase B)
- BCL7A (BAF chromatin remodeling complex subunit BCL7A)
- SETD4 (SET domain containing 4)
- KIF3C (kinesin family member 3C)
- MYCL (MYCL proto-oncogene, bHLH transcription factor)
- ALDH4A1 (aldehyde dehydrogenase 4 family member A1)
- MRNIP (MRN complex interacting protein)
- SMARCC2 (SWI/SNF related BAF chromatin remodeling complex subunit C2)
- TELO2 (telomere maintenance 2)
- SRC (SRC proto-oncogene, non-receptor tyrosine kinase)
- CD6 (CD6 molecule)
- TASOR (transcription activation suppressor)
- RNF31 (ring finger protein 31)
- ZNF551 (zinc finger protein 551)
- RFTN1 (raftlin, lipid raft linker 1)
- MAST4 (microtubule associated serine/threonine kinase family member 4)
- PPARD (peroxisome proliferator activated receptor delta)
- ZNF318 (zinc finger protein 318)
- SLC6A8 (solute carrier family 6 member 8)
- RUNX1 (RUNX family transcription factor 1)
- ZNF609 (zinc finger protein 609)
- CROCC (ciliary rootlet coiled-coil, rootletin)
- FBXO9 (F-box protein 9)
- POFUT1 (protein O-fucosyltransferase 1)
- ZSWIM8 (zinc finger SWIM-type containing 8)
- USP36 (ubiquitin specific peptidase 36)
- UBXN6 (UBX domain protein 6)
- SPTBN1 (spectrin beta, non-erythrocytic 1)
- LTBP4 (latent transforming growth factor beta binding protein 4)
- AKR1C2 (aldo-keto reductase family 1 member C2)
- THBS3 (thrombospondin 3)
- FAM114A2 (family with sequence similarity 114 member A2)
- KLHL26 (kelch like family member 26)
- C2CD2L (C2CD2 like)
- WDR19 (WD repeat domain 19)
- ARHGDIB (Rho GDP dissociation inhibitor beta)
- MMP15 (matrix metallopeptidase 15)
- CLCN2 (chloride voltage-gated channel 2)
- PPP6R2 (protein phosphatase 6 regulatory subunit 2)
- EMID1 (EMI domain containing 1)
- PASK (PAS domain containing serine/threonine kinase)
- MAST3 (microtubule associated serine/threonine kinase 3)
- WHRN (whirlin)
- PRR14L (proline rich 14 like)
- EPHB4 (EPH receptor B4)
- PCDHB13 (protocadherin beta 13)
- CHPF2 (chondroitin polymerizing factor 2)
- MID1 (midline 1)
- PIDD1 (p53-induced death domain protein 1)
- GATA2 (GATA binding protein 2)
- TMEM63A (transmembrane protein 63A)
- PPM1F (protein phosphatase, Mg2+/Mn2+ dependent 1F)
- SLC67A1-AS (SLC67A1 antisense RNA)
- POLR2A (RNA polymerase II subunit A)
- BAZ1B (bromodomain adjacent to zinc finger domain 1B)
- UNC119 (unc-119 lipid binding chaperone)
- CHKB (choline kinase beta)
- ZBTB17 (zinc finger and BTB domain containing 17)
- FUT6 (fucosyltransferase 6)
- HCFC1 (host cell factor C1)
- AKAP17A (A-kinase anchoring protein 17A)
- GLG1 (golgi glycoprotein 1)
- MOCS1 (molybdenum cofactor synthesis 1)
- ARHGAP45 (Rho GTPase activating protein 45)
- BMP2K (BMP2 inducible kinase)
- ZNF329 (zinc finger protein 329)
- JRKL (JRK like)
- IL15RA (interleukin 15 receptor subunit alpha)
- IFT122 (intraflagellar transport 122)
- PALM (paralemmin)
- MED15 (mediator complex subunit 15)
- MAN1C1 (mannosidase alpha class 1C member 1)
- H2BC11 (H2B clustered histone 11)
- IL17RA (interleukin 17 receptor A)
- EHD2 (EH domain containing 2)
- MVB12B (multivesicular body subunit 12B)
- STAG3L1 (STAG3 cohesin complex component like 1 (pseudogene))
- SGSM2 (small G protein signaling modulator 2)
- ZHX3 (zinc fingers and homeoboxes 3)
- KHSRP (KH-type splicing regulatory protein)
- ZNF180 (zinc finger protein 180)
- ALDH1L1 (aldehyde dehydrogenase 1 family member L1)
- SLC8B1 (solute carrier family 8 member B1)
- RUFY3 (RUN and FYVE domain containing 3)

Decreased expression (99):
ABHD17B, ABHD3, ADAM15, ANKEF1, ANKFY1, APH1A, ATAD5, ATP8B2, B3GNT2, BDH2, BRIP1, BRIX1, BTF3P12, C1orf56, CAPRIN1, CARD8, CCDC186, CCDC6, CEMIP2, CEP97, CLEC16A, COMMD10, CPOX, DNAJB4, EDC3,
EIF2S3, EML4, ERMP1, ERN2, EXOC5, FERRY3, FGD6, FKBP5, GATB, GDAP1, GLUD2, GNA13, GPHN, GRB7, GTF2I, GTPBP2, HLA-DRB1, HP1BP3, IPO8, IRAK4, IREB2, KCNJ3, KCTD20, KMT5A, LCP1,
LRFN3, MAP3K2, MBTPS2, NIPSNAP2, NMD3, NNT, NT5C, OSGEPL1, OSMR, PCDHB3, PCYT1A, PER3, PIBF1, PRR3, PTBP3, PUS7L, R3HCC1L, RAB23, RIPK1, RP2, RPAP1, RPL23AP32, SCARB2, SCD5, SCYL2,
SGK1, SGPP1, SLC25A40, SNX10, SNX16, SP140L, TCTN1, TMEM230, TNFRSF12A, TOLLIP, TRAF6, TRAPPC13, TRIM25, TSC22D4, TUBGCP5, UEVLD, UGGT2, ULBP2, VGF, YAP1, ZBTB6, ZNF253, ZNF675, ZNF8

Set: disopyramide-7439
